# Markers Of Central Gray Substance Of Midbrain In Mesencephalon PMID22996553

Organism: Mus musculus
Source: Enrichr library HDSigDB Mouse 2021
Set type: gene signatures collected for Huntington's disease research
Resource: https://www.hdinhd.org/

Genes (26):
- Adcyap1 (adenylate cyclase activating polypeptide 1)
- Baiap3 (BAI1-associated protein 3)
- Barhl2 (BarH like homeobox 2)
- Cdh9 (cadherin 9)
- Coch (cochlin)
- Col25a1 (collagen, type XXV, alpha 1)
- Dgkk (diacylglycerol kinase kappa)
- Dlec1 (deleted in lung and esophageal cancer 1)
- Fndc9 (fibronectin type III domain containing 9)
- Galr1 (galanin receptor 1)
- Gpr68 (G protein-coupled receptor 68)
- Htr2c (5-hydroxytryptamine (serotonin) receptor 2C)
- Myh7 (myosin, heavy polypeptide 7, cardiac muscle, beta)
- Neurod1 (neurogenic differentiation 1)
- Ngb (neuroglobin)
- Npy (neuropeptide Y)
- Nts (neurotensin)
- Otp (orthopedia homeobox)
- Penk (preproenkephalin)
- Rbp4 (retinol binding protein 4, plasma)
- Rprml (reprimo-like)
- Shox2 (SHOX homeobox 2)
- Slc30a3 (solute carrier family 30 (zinc transporter), member 3)
- Srd5a2 (steroid 5 alpha-reductase 2)
- Tac1 (tachykinin 1)
- Tfap2b (transcription factor AP-2 beta)

Study: PMID:22996553
